# CPC012 A375 6H-BRD-K86472598-10.0

Organism: Homo sapiens
Source: Enrichr library LINCS L1000 Chem Pert
Set type: genes differentially expressed after treatment with a drug or compound
Resource: https://clue.io/

Up-regulated or higher (81):
AASS ABCD3 AP2S1 APOE ARHGAP33 ARHGAP35 ARID4B ARL6IP1 ATP5MJ ATXN2L C11orf71 C1orf116 C5 CACNA1I CACNG5 CAPN10 CCDC59 CCND2 CCR9 CEP104 CEP72 COL2A1 DICER1 DNAJB4 DR1
EDA2R ELF5 EN1 GABBR2 GPR65 GTF2E2 HNF4G HSP90B1 HSPA1L HYMAI IFNGR1 IGHM ITGB5 LAP3 MPP3 NPEPL1 NPR2 ODR4 OLFML2B P4HA2 PKLR PMPCA POLR1HASP PRCP PRKG1
PTPN21 PTPN22 REEP4 RPA1 RREB1 SOX11 ST3GAL6 SZRD1 TCP10L3 TM4SF1 TMEM97 TOX4 UBE2C UTP14A VEGFA WNT7A WSB2 ZNF586 ZNF839 ZNF84 ZNF93 ZNHIT1 ZNRF4 ZP2 ZPBP
ZRSR2 ZSCAN12 ZSCAN16 ZYX ZZEF1 ZZZ3

Down-regulated or lower (37):
- NALF2 (NALCN channel auxiliary factor 2)
- ABLIM1 (actin binding LIM protein 1)
- FOS (Fos proto-oncogene, AP-1 transcription factor subunit)
- BIN3 (bridging integrator 3)
- DDX46 (DEAD-box helicase 46)
- AQP1 (aquaporin 1 (Colton blood group))
- DENR (density regulated re-initiation and release factor)
- ATP6V1C1 (ATPase H+ transporting V1 subunit C1)
- TBXA2R (thromboxane A2 receptor)
- EIF6 (eukaryotic translation initiation factor 6)
- CDHR1 (cadherin related family member 1)
- RAB21 (RAB21, member RAS oncogene family)
- ATXN10 (ataxin 10)
- CNOT4 (CCR4-NOT transcription complex subunit 4)
- CDC14B (cell division cycle 14B)
- APMAP (adipocyte plasma membrane associated protein)
- TMEM230 (transmembrane protein 230)
- BHLHE40 (basic helix-loop-helix family member e40)
- CUL4A (cullin 4A)
- ACAT1 (acetyl-CoA acetyltransferase 1)
- CCHCR1 (coiled-coil alpha-helical rod protein 1)
- BTG3 (BTG anti-proliferation factor 3)
- ACTG1 (actin gamma 1)
- CUL9 (cullin 9)
- CUL4B (cullin 4B)
- FLT1 (fms related receptor tyrosine kinase 1)
- FOXI1 (forkhead box I1)
- DHRS2 (dehydrogenase/reductase 2)
- CGREF1 (cell growth regulator with EF-hand domain 1)
- NGRN (neugrin, neurite outgrowth associated)
- CHD3 (chromodomain helicase DNA binding protein 3)
- HLA-DRA (major histocompatibility complex, class II, DR alpha)
- MAPKAPK2 (MAPK activated protein kinase 2)
- CCNL1 (cyclin L1)
- TMCO1 (transmembrane and coiled-coil domains 1)
- BICD2 (BICD cargo adaptor 2)
- CYP1A2 (cytochrome P450 family 1 subfamily A member 2)
